Organism: Homo sapiens
Source: Enrichr library RNA-Seq Disease Gene and Drug Signatures from GEO
Set type: genes differentially expressed between conditions of a GEO RNA-seq study
Resource: http://www.ncbi.nlm.nih.gov/geo/

Up-regulated or higher (498):
ABCE1, ACSM3, ADCY7, ADGRE2, ADRB2, AFF3, AHR, AKAP13, AKAP9, ANKHD1, ANKRD30BL, APEX1, APLP2, ARHGEF18, ARHGEF2, ARID1B, ARID5B, ARL4C, ARRB2, ARRDC3, ASPH, ASXL1, ATM, ATP5F1A, ATXN3,
ATXN7L1, B2M, B3GNT2, B3GNT7, BCL11A, BLOC1S6, BMF, BNIP2, BRD8, BRWD1, C6orf62, C9orf72, CALM1, CALR, CASP2, CBX5, CBX6, CCNG2, CCNL1, CCNL2, CCNT1, CCR2, CD164, CD47, CD74,
CD84, CDCA7, CEBPA, CENPF, CES1, CFD, CFLAR, CHAMP1, CHD1, CHD2, CHD3, CHD9, CHI3L1, CHML, CHMP1B, CIITA, CITED2, CLASP2, CLEC12A, CLK1, CLN5, CLTCL1, CNOT7, CNOT8, COL24A1,
COPS5, CPD, CREB1, CREBZF, CRKL, CSF1R, CSF3R, CSMD3, CST3, CTSC, CXCL8, CXCR4, CYBC1, DCAF7, DDI2, DDX18, DDX39B, DDX55, DDX6, DHX15, DOCK5, DST, DTX4, DYNC1H1, DYNC1LI2,
DYRK2, EDEM3, EEF1A1, EEF1G, EIF3CL, EIF3E, EIF3L, EIF4A2, EIF4B, EIF4G2, EIF5, ELANE, ELMO1, ENPP2, EPC1, EPM2AIP1, ERLIN1, ERP29, ETS2, ETV3, FAM107B, FBL, FEM1B, FGL2, FKBP5,
FLNB, FNBP4, FOXN2, FRY, FTO, FUBP1, FUS, G3BP1, GANC, GCNT1, GLUL, GNAQ, GNL3, GOLGA8A, GOPC, GPR85, GRIP1, GTF3C4, GUF1, H1-3, H2BC5, H2BC8, HECTD1, HELB, HERC2,
HERC2P9, HERC3, HERPUD1, HLA-B, HLA-C, HMGB1, HMGN1, HNRNPA1, HNRNPDL, HNRNPH1, HNRNPK, HPS4, HS3ST3B1, HSP90AB1, IGLL1, IKZF1, IL6R, IL7R, ILF3, IMPDH2, INSR, INTS10, IP6K2, IRF2BP2, IRF8,
IRX3, ITGA4, ITPRID2, JADE1, JARID2, JUN, KBTBD11, KCNAB2, KDM5A, KHDC4, KIAA1328, KLHL24, KPNA5, KYNU, LAMP5, LCOR, LMO4, LRRC58, LRRC75A, LRRK1, LSP1, LUC7L3, LYZ, MAN2A2, MAN2B1,
MAP3K1, MAT2A, MBTD1, MCM3, MCM7, MDM2, MDN1, MED28, MEIS2, MGA, MIPOL1, MLXIP, MMP2, MORC4, MPEG1, MRPL42, MS4A3, MS4A6A, MSI2, MTHFD1, MTMR9, MTRNR2L4, MTRNR2L8, MYBBP1A, MYC,
MYCBP2, MYLIP, MYO18A, N4BP2L1, N4BP2L2, NACA, NAIP, NAP1L1, NAV3, NBPF14, NBPF19, NBPF9, NCALD, NCKAP1L, NCOA4, NEDD4, NELFCD, NKD2, NKTR, NOL4L, NOL8, NOLC1, NONO, NOP56, NOPCHAP1,
NOTCH2, NOTCH2NLA, NPM1, NREP, NRIP1, NRP1, NUCLEOLIN, NUDT4, NUFIP2, OFD1, ONECUT2, ORC4, OTULINL, OXA1L, P2RY2, PABPC4, PARP1, PDCD11, PDLIM2, PDP1, PEBP1, PGGT1B, PHC3, PHF20L1, PIK3CG,
PIK3R1, PKM, PLAC8, PLD4, PLXND1, PM20D2, PMAIP1, PNISR, PNP, PNRC1, PNRC2, POLE3, POLR2D, PPARGC1B, PPP1R10, PPP1R15B, PPRC1, PRDM1, PRICKLE1, PRKACB, PRKAR1A, PRPF38B, PRTN3, PTEN, PTGER4,
PTPN14, RAB11FIP1, RABGGTB, RALGAPA2, RASSF2, RBM12B, RBM26, RBM39, RBM5, RBMX, RBPJ, RCSD1, REL, RHOU, RIF1, RNF130, RNF168, RP11-124L9, RP11-572P18, RPAIN, RPAP2, RPL10A, RPL11, RPL13, RPL13A,
RPL14, RPL15, RPL17, RPL18A, RPL19, RPL21, RPL22, RPL23, RPL23A, RPL26, RPL27A, RPL28, RPL3, RPL30, RPL31, RPL32, RPL34, RPL35, RPL35A, RPL36A, RPL37, RPL37A, RPL38, RPL39, RPL4,
RPL41, RPL5, RPL6, RPL7, RPL7A, RPL7L1, RPL8, RPL9, RPLP0, RPLP1, RPS11, RPS12, RPS14, RPS15, RPS15A, RPS16, RPS17, RPS18, RPS19, RPS2, RPS20, RPS23, RPS24, RPS25, RPS27,
RPS27A, RPS28, RPS29, RPS3, RPS3A, RPS4X, RPS4Y1, RPS6, RPS7, RPS8, RPSA, RRM2B, RSF1, RSL1D1, SACS, SAFB, SAMHD1, SAMSN1, SASH1, SCAMP1, SDK2, SEL1L3, SERBP1, SERPINB8, SERTAD2,
SESN3, SET, SF3B1, SF3B3, SFPQ, SFT2D2, SFXN3, SHPRH, SLC20A1, SLC25A30, SLC25A37, SLC30A1, SLC38A2, SMAD2, SMARCC1, SMCHD1, SMG7, SOD2, SOX4, SPECC1, SRGN, SRSF10, SRSF11, SRSF3, SRSF5,
SRSF6, SRSF7, SSH2, STMN1, SUPT16H, SYNCRIP, SYTL1, TAF1D, TCF4, TDRD7, TENT5A, TENT5C, TET2, TEX2, TFRC, TGIF2, THBD, THSD7A, TIFA, TIPARP, TLE3, TLR4, TMEM45A, TNFRSF1A, TNPO2,
TNRC6B, TNS3, TOB1, TOMM70, TPT1, TRAF3IP3, TRIB1, TRIM14, TRIM27, TRPS1, TTC14, TTC3, TTC7A, TTN, TXNIP, UBA52, UQCRB, USP15, USP24, UTRN, VCPIP1, VPS13B, WASH5P, WDR3, WDR43,
WDR6, WDR82, YBX3, YWHAG, YWHAZ, ZBED5, ZBTB10, ZBTB33, ZEB2, ZFP36L2, ZKSCAN1, ZNF121, ZNF226, ZNF3, ZNF317, ZNF431, ZNF507, ZNF557, ZNF740, ZNF770, ZNF776, ZNF804A, ZNF84

Down-regulated or lower (498):
MYH9, CAP1, PTTG1IP, SNRPN, GARS1, MICAL1, CLIC1, ATF4, PPP6R1, ACTG1, PRMT2IP, DBNL, CPEB2, BRI3BP, MTRNR2L1, MAFG, PDE3B, ZMIZ1, FASN, PSMD8, MEF2D, TOP2B, POU2F2, SEMA4D, AARS1,
DLGAP4, CAPG, SLC25A5, MYO1G, KDM6B, VASP, MIDN, PSAT1, NEK6, IL17RA, SATB1, TRIB3, MYB, VMP1, ACTR2, SAE1, RABGAP1L, STIP1, EIF1, S100A11, DCTN4, CELF2, HSPA5, SEC24C, SH3BGRL3,
FOXN3, CBX4, H4C11, CALCOCO2, EIF4H, ITGAL, MTRNR2L12, FLT3, PPP1R27, ARF1, GOLGA8R, OGT, ATP10A, MT-ND2, EHBP1L1, PLXNA1, PTPN6, ZFP36, BIN2, SMARCA4, ATF7IP, GOLGA8M, H2AX, PIM1, KDM2B,
SURF4, SLC44A1, TBC1D2B, H2AC7, PLP2, ITGB2, TUBA1B, BRD4, TXLNA, RAB7A, TGFB1, FTL, VSIR, TTC28, MYO1F, HSP90B1, OCSTAMP, FGFRL1, MMP14, DEK, TRIM16, GOLGA8N, SLC38A10, SH3BP2, HCFC1,
NUP98, CIC, HNRNPU, RARA, TRGC1, EGR3, NSD2, MTHFD2, MT-ND5, TNFAIP3, LCP1, ARID3B, SMYD3, SPEN, LONP1, EEF2, INSIG1, LAIR1, HMGA1, PAN3, RRBP1, DUSP7, IFITM2, TTYH3, UBA7,
FCER2, WARS1, PKD1, GATAD2A, NFATC3, PTPN7, RNH1, COMT, JMJD1C, PXK, TCF3, EIF3C, RREB1, CCND3, YWHAE, WDR1, CDKN1B, CYTH4, GPX4, RAB27A, EP400, MID1IP1, MTND2P28, LAPTM5, MOB3A,
TCEA1, TUBB4B, CARD9, TNF, RASA3, TAGLN2, SREBF1, IRAK1, FADS2, FTH1, LENG8, BHLHE40, OAZ1, HDLBP, RAD21, DPYSL2, H2AC18, MRC2, AKAP8, ZYX, GAPDH, ENO1, MFSD12, EVI2B, DOCK8,
ARHGAP4, PHLPP1, SMIM3, IGF2R, MED13L, HSPA9, STXBP2, GPR132, CHST11, TUBA1C, TACC1, PBX3, KIF21B, U2AF2, F3, DOCK10, PYGL, EIF3A, CSPG4, ACTR3, AK2, CDC37, FOS, NPIPB5, ADGRL3,
PIM2, KCNN2, PLCG2, TPM4, CISH, HSP90AA1, PPP1CA, GOLGA8Q, PRC1, RHOA, RPS6KA1, BAZ2B, HNRNPF, NRROS, FERMT3, SATB2, HSPA8, NUP210, EIF5B, PLEC, ATP6V0C, GOLGA8J, MEIS1, PDIA3, PPIAL4G,
SLC3A2, NCK2, LGALS1, EZR, BCL2, MEF2C, STK10, HMGCS1, MT-CO3, RAC2, TRIP12, FLNA, EIF4G1, IL1RAP, ALDOA, FOSL2, KIR3DX1, PGD, CHSY1, MSN, GTF2F1, MT-ND6, EIF3H, SLC2A1, PHGDH,
PPP1R15A, PFN1, H2AC11, ANKHD1-EIF4EBP3, TRGC2, ELF1, PRRC2C, LMNA, SLC16A3, ST3GAL3, NFIC, NECTIN2, CAPZB, DNAAF9, TLN1, AKT1, RP11-632K20, FCGR1BP, CFL1, SPCS3, SMC4, AFDN, CLEC2D, UNC5C, ACSL1,
CDC42EP3, ANKRD11, FDPS, MT-CYB, ELF4, CDKN1A, BBX, HMGB2, ASS1, TCIRG1, UHRF2, PDIA6, GRK2, EMP3, SH3KBP1, TNFRSF10B, CHAC1, USP7, RPN1, VEGFA, NRDC, ALOX12P2, WNK1, SH2B3, SLC7A1,
SCD, CDK6, CAPNS1, ITGA5, ARPC2, H2AZ1, ARID3A, PPIB, ACLY, ADCY9, THOC2, ZFR, APOLD1, GRB2, RP11-231C14, AP3D1, RPL36AL, TP53RK, C6orf120, CCPG1, DHCR24, ANP32B, AKNA, MT-ND3, PTBP3,
SLC7A5, MTRNR2L11, USP31, PPP1R18, YBX1, NCAM1, IER2, PAG1, TTBK2, DDIT4, CLTC, RILPL2, FXYD5, MYADM, UBB, ATXN2L, FOXJ3, CANX, BAG6, NPIPB3, HOXA10, CCAR2, MCL1, FDFT1, MGAT2,
SRRM2, UGCG, RBM25, MACROH2A1, HOOK3, STT3A, MTDH, GHITM, CNTRL, PTK2B, ARHGAP45, SREBF2, LAT2, MRE11, RAD23A, TXN, TSC22D3, XAF1, PHF10, GPX1, ETV6, PITX1, EWSR1, SLTM, SEC61A1,
BCOR, HOXA9, TMBIM6, OSM, ATF5, CCT8, NCOR1, SHKBP1, H1-4, PRKCSH, FOSL1, ARHGDIA, MBNL1, ACTB, LMNB1, MT-CO1, HMX2, GSN, FAM78A, PCK2, PLXNB2, FCGR1A, MIDEAS, MYL12A, LARS1,
ADGRE5, IGF2BP2, MT-ND4, DNM2, ZBTB7A, ENG, HIPK1, TAF10, NFIL3, TUBB, RANBP9, TEC, HUWE1, HDGF, JUNB, DDX39A, OSCAR, GNAI2, PABPC1, PAK2, AATF, YARS1, SARS1, ACTN1, SLC1A5,
AFF1, HCK, ANP32A, ARID2, DOT1L, HYOU1, TPI1, CCNI, TARS1, IQGAP1, MT-CO2, ARHGAP11A, GNB1, EMB, USP22, EDEM1, UBALD2, AP000769, INPP5D, RBM17, TMSB4X, PRSS57, IARS1, POLR2A, FAM32A,
MKI67, ACTN4, EGR1, H3C3, ATRN, DIAPH1, LMO2, TMEM154, XBP1, RNF187, ITPR1, FOXP1, MACF1, SESN2, NFE2L1, TRPM2, ANKRD18DP, SEC24D, JUND, SLC12A6, ABR, PEA15, UBC, PCM1, SYNE3,
DNAJC7, ARHGDIB, RPN2, EIF4G3, P4HB, CNN2, CACNA2D4, FMNL1, CORO1A, SPI1, SHMT2, PARVG, GTPBP2, PRRC2A, ESYT2, EIF4EBP1, EIF4A1, LDLR, PSMC1P1, TKT, CEBPB, PARP8, MT-ND4L

Gene list: SGC0946 MV4-11 (Nascent RNA) GSE81147
Study: GSE81147
